CPC019 PC3 24H-BRD-K85818861-10.0
Homo sapiens, Enrichr library LINCS L1000 Chem Pert

Set type: genes differentially expressed after treatment with a drug or compound
Resource: https://clue.io/

Up-regulated or higher (107):
IL27RA, SMC1A, ITGB3, CAPN9, BAX, OSBPL7, FAIM, DSG2, DPT, CTRB2, C1QB, DTL, CCND1, NPR2, AOC3, ANK1, GRM5, DDX18, BBIP1, JPT2, PRKCI, TRAPPC3, BATF, EHD1, IFNGR1,
CCDC106, HDC, CALU, NEU2, CRYGB, GEMIN4, ATF1, CFH, PLS1, NR3C1, EI24, INO80B, CYLD, CEP72, ANKRD26, HDAC6, ATXN10, HSD17B11, PNLIPRP2, CDK10, SNCA, CDHR1, RAP1GAP, ARID1A, ATP6V0A1,
ASCL3, CMAS, GBX2, ESR1, ASRGL1, CREB1, CCDC144A, AMDHD2, OR2B2, XPNPEP2, GNL3L, IPO9, RTN3, CCL5, NR2F6, TAF1D, CACYBP, ABCA5, ST3GAL6, ABCA6, HNRNPH3, CLDN7, PMPCA, SMARCA4, PTK2B,
ERLIN1, CHRDL1, CEBPD, ABI2, GTF2H2B, EHMT1, DCAF11, HIC2, ADH5, P2RY2, ADAR, APOE, FAM149B1, NAXD, AHNAK, GAPDH, EPB41L1, EPOR, HIGD2A, ECEL1, CLEC4A, ATP6V0C, C5, IL4R, CA4,
CRY2, APOF, EMG1, EIF1AX, CNOT8, CCL25, NOS3

Down-regulated or lower (57):
- AMH (anti-Mullerian hormone)
- CHRNA6 (cholinergic receptor nicotinic alpha 6 subunit)
- EED (embryonic ectoderm development)
- C2CD2 (C2 calcium dependent domain containing 2)
- GUCA2B (guanylate cyclase activator 2B)
- SESN1 (sestrin 1)
- CCNP (cyclin P)
- MPZL1 (myelin protein zero like 1)
- ARHGAP44 (Rho GTPase activating protein 44)
- DDOST (dolichyl-diphosphooligosaccharide--protein glycosyltransferase non-catalytic subunit)
- COA1 (cytochrome c oxidase assembly factor 1)
- OXCT1 (3-oxoacid CoA-transferase 1)
- MAPKBP1 (mitogen-activated protein kinase binding protein 1)
- EGFL6 (EGF like domain multiple 6)
- TMEM242 (transmembrane protein 242)
- ADRB2 (adrenoceptor beta 2)
- NIPSNAP1 (nipsnap homolog 1)
- LMX1B (LIM homeobox transcription factor 1 beta)
- CES3 (carboxylesterase 3)
- TIMM17B (translocase of inner mitochondrial membrane 17B)
- FBN1 (fibrillin 1)
- CHRNA5 (cholinergic receptor nicotinic alpha 5 subunit)
- DBN1 (drebrin 1)
- FCMR (Fc mu receptor)
- JMJD6 (jumonji domain containing 6, arginine demethylase and lysine hydroxylase)
- MYL9 (myosin light chain 9)
- C22orf46P (chromosome 22 open reading frame 46, pseudogene)
- H2AC6 (H2A clustered histone 6)
- CLTB (clathrin light chain B)
- GABRG2 (gamma-aminobutyric acid type A receptor subunit gamma2)
- ATP6V1D (ATPase H+ transporting V1 subunit D)
- ANKRD36BP2 (ankyrin repeat domain 36B pseudogene 2)
- ACTB (actin beta)
- ATG4B (autophagy related 4B cysteine peptidase)
- EIF4EBP1 (eukaryotic translation initiation factor 4E binding protein 1)
- CENPA (centromere protein A)
- C1orf21 (chromosome 1 open reading frame 21)
- DUSP3 (dual specificity phosphatase 3)
- ARL1 (ARF like GTPase 1)
- FGFR2 (fibroblast growth factor receptor 2)
- FLNB (filamin B)
- LAGE3 (L antigen family member 3)
- ZMYM2 (zinc finger MYM-type containing 2)
- STAT5B (signal transducer and activator of transcription 5B)
- BCL6 (BCL6 transcription repressor)
- CATSPERZ (catsper channel auxiliary subunit zeta)
- UBE3B (ubiquitin protein ligase E3B)
- FN1 (fibronectin 1)
- FLJ11292
- ATP8B4 (ATPase phospholipid transporting 8B4 (putative))
- CNOT4 (CCR4-NOT transcription complex subunit 4)
- DAXX (death domain associated protein)
- ATP2A3 (ATPase sarcoplasmic/endoplasmic reticulum Ca2+ transporting 3)
- CLSTN1 (calsyntenin 1)
- GNB1 (G protein subunit beta 1)
- GUCY1A2 (guanylate cyclase 1 soluble subunit alpha 2)
- AGXT (alanine--glyoxylate aminotransferase)
